# CPD001 MCF7 6H-diperodon hydrochloride-10.0

Organism: Homo sapiens
Source: Enrichr library LINCS L1000 Chem Pert
Set type: genes differentially expressed after treatment with a drug or compound
Resource: https://clue.io/

Up-regulated or higher (30):
ANKRA2, APOC4, APOD, ART3, ASGR2, ASMT, ASMTL, ATP2B4, ATP6V1F, ATXN2L, B3GALT2, BBS9, BIRC5, BMP10, BNC2, BRCA2, CD80, CELF2, CEP104, CYP3A43, DIPK2B, DSC3, FKBP1A, GNAI3, GOSR1,
KXD1, NCK2, NQO2, RAB27A, SPR

Down-regulated or lower (44):
ALDH3B1 METRN CHD5 GJD2 DNMT3A TMCO1 CEND1 HOXB8 HNRNPA3 DDX31 ABI2 ABR IL22RA1 CHD7 PCMT1 AMIGO2 INE1 COPS7B GPX1 MTCL1 CASP2 APOA1 DUSP3 ARSD ADM
AKAP17A BCLAF1 XK CARD10 CSTF1 DENND3 FBXL15 ANXA2P2 KIAA0894 ARHGAP25 ADSS2 AFG3L2 ADAM17 ANXA2P1 DVL1 TICAM1 ANK1 CTAGE1 GTPBP4
